# Wt Tet2 G17Vrhoa-Cd4 Splenocytes GSE144654 1

Organism: Mus musculus
Source: Enrichr library RNAseq Automatic GEO Signatures Mouse
Set type: genes differentially expressed between conditions of a GEO RNA-seq study

Up-regulated or higher (250):
Timp2 Apol9b Palld Crmp1 Gna14 Rsad2 Hacd3 Nwd2 Pcsk1 Enpp5 Map2 Scin Ptms Dus2 Lrrfip2 AI593442 Srxn1 Hif1a Gprasp2 Rasgrf1 Pcna-ps2 Cdc25b Fat1 Bmp1 Myo1d
Sdhaf1 Cxxc5 Dusp4 Syp Nol10 Dab2 Glt28d2 Pfkl Fhip1a Ppic Gpr45 Atcay Tox2 Adora2a Itgb8 Garem1 Cyfip1 Acod1 Nudt4 Bmpr1a Ybx3 Capg Cbx6 Ndrg4 Pex11a
Zc3h12d Tank Mid2 Art2a Papln Serinc5 Lclat1 Tmem237 Impa2 Acvr1 Smap1 Gabarapl1 Cnrip1 Ly6a Ttc39c Spp1 Tpi1 Csprs Cdh23 Tspan3 Pkd2 Lilrb4a Vangl1 Pdcd1 Map2k3
Tox Stat4 Gm6612 Acp3 Angptl2 Aplp1 Ddx28 Plaat3 Arhgap36 Raf1 Trpm6 Lamc1 Tex35 C3 Tjp2 Adam33 Nab1 Csgalnact1 Six5 Fam20a Reep1 Csf1 Il13ra1 Gpr68 Ehd1
Gas2l1 Ptger2 Mif Plxnb1 Ntrk3 Cited2 Gem Mapk8ip1 Slc37a2 Lgalsl Fgf2 Aldoc Tpbg Stxbp3 Jazf1 Areg Cttn Sec14l1 Lamp2 Stx11 Cdkn2c Gm13841 Plcb4 Pkm Ascl2
Vwde Celf5 Klhdc8a Ankrd46 Twsg1 Grik5 Psat1 Hs6st2 Vdr Igf2bp2 Sln Aldoa Lce1a1 Nrn1 Ppp1r14b Muc16 Coq8a Fah Mafg Celf3 Htr7 Osbpl3 Cables1 Olr1 Vmp1
Ralyl Il1r1 Gm8210 Bbc3 Gna12 Tnfaip8 Pard6g Vsig10 Barx2 Arnt2 Vat1l Lamp1 Icos Smco4 RP23-284K1.5 Ica1 Tubb6 Vamp8 Nrgn Pawr Gapdh Atp1a3 Maf B3gnt2 Sacm1l
Ccr8 Rilpl2 Odc1 D630039A03Rik Mark1 Slc2a6 Cbarp Osmr Batf Pnkd Grhpr E130308A19Rik Dap B4galnt4 Vipr2 Tmem38b Slc1a4 Ppfibp1 Tnfrsf8 Eea1 Coro2b Bag3 Arc Cd81 Dhrs3
Gabre Gna13 Xkr6 Slc2a1 Cxcr4 Tigit Ier5l Prelid2 Plin2 Zap70 Galnt9 Spry1 Fam162a D430019H16Rik Colq Mtmr7 Syn2 Abhd4 Cd14 Cebpa Atp9a Sack1g Egln3 Gdpd5 Cd99l2
Rundc3a Nf2 Map6 Chst11 Serpinb6a Ica1l Or13a27 Emp1 Arrdc4 Lilrb4b Slc16a3 Ap1s2 Vps54 Ccdc92 Tnfsf8 Nrbp2 Ak4 Sostdc1 Myo3b Slc22a15 Nfil3 Il1r2 Bcl6 Tmc3 Stab1

Down-regulated or lower (250):
Tlk1, Gm11346, Mylip, Obscn, Sh3bp1, H6pd, Ifi208, Sorl1, Acvr1b, Bin1, Crlf3, Usp3, Txndc16, Actn1, St8sia6, Cmah, Dnah8, Gpr34, Klhl6, Usp22, Cnn3, Sidt1, Scn3a, Nlrc3, N4bp2,
Pag1, Me2, Bach2, Hid1, Map3k9, Tbc1d16, Anxa6, Nckap5l, Dhcr24, Nup210, Dgkd, Kbtbd11, Itga6, Ddr1, Arhgef18, Ass1, Filip1l, Stk10, Prkd2, Usp18, Orai2, Adgrl1, Ldlr, Klf2, Etv3,
Adcy6, Rassf3, Zfp592, Map3k14, Enc1, Foxp1, Arid3b, Edem1, Cyp2s1, Mgat4a, Rbm38, Gvin3, Esyt1, Galnt10, Prkd3, Pip4k2a, Il4ra, Adgre5, Smurf1, Ifi206, Arhgap17, Pacs2, Add3, 1700025G04Rik, Camk4,
Ankrd13a, Gm10335, Rev1, Kidins220, Add1, Tbx21, Rhobtb2, Xylt2, Dtx1, Smc6, Itgb3, Atp11b, Ankrd44, Ppm1l, Cers6, Mctp2, Rara, Trak2, Nin, Dipk1a, Ptger1, 4930523C07Rik, Ralgps2, Vipr1, Sgk3,
Il2ra, S1pr1, Bend5, Sh3pxd2a, Bri3bp, Sqle, Ugcg, Pglyrp2, Ankrd11, Sell, Pik3c2b, Pdlim1, Sh2d3c, Chdh, Micall1, Coro7, Zbtb18, Dock10, Dntt, Rtn4rl1, Lrrc75b, Cnr2, Zbed4, Amigo2, Slc30a7,
Usp28, Ifi213, Cd226, Sbk1, Myo6, Atp10d, Ampd1, Edaradd, Isoc1, Rasgrp1, St8sia1, Gvin4, Arl4c, Ezr, Gpr18, Abcb9, Tpcn1, Mob3b, Zfp652, Cnp, Gm10039, Cd55, Iqgap2, Igsf23, Gpr83,
Lfng, Ppp1r13b, Pacs1, Acss1, Cacnb1, Ccr7, Qser1, Rasa3, Gpr146, Slc38a2, Ipo9, Micu1, Als2cl, Rasip1, Bcl9l, Slc2a3, Pik3r5, Srebf2, Smim5, Ccdc88c, Nedd4l, Adh1, Impdh1, Selplg, Mtss1,
Pxylp1, Lratd2, Slc28a2b, Arid3a, Fbxo17, Sfn, Ppp3ca, Gpd1l, Slc12a7, Herc3, Ptp4a3, Rapgef4, Atp8b4, Dzip1, Acaa2, Tmem71, Prag1, Dgke, Slc17a9, Stk38, Zfp683, Rasgrp2, Rflnb, Dapk1, Rpl29,
Nrros, Chst10, Pip5k1c, Uvrag, Tecpr1, Satb1, Abcc4, Rps6ka3, Fyb2, Irgc, Piezo1, Ripor2, Arl5c, Igfbp4, Pkn1, Gpd2, Klhl18, Cd96, Dynlt1c, Ikbkb, Slc14a1, Setx, Foxo1, Gpr183, Chd3,
Ccr9, Tmod3, Dusp5, Crispld2, Pdk1, Timeless, Rftn1, Ggt5, Treml2, Slc25a23, Ttc7, Itpr3, Scml4, Zcchc24, Man1a, Txk, Plcxd2, Il17ra, Nsg2, Kif21b, Grap2, Cd160, Man2a2, Glce, Rcsd1

Study: GSE144654
